SA-90471
Homo sapiens, Harmonizome dataset LINCS L1000 CMAP Chemical Perturbation Consensus Signatures

Set type: small molecule perturbation
Association: gene-small molecule associations by differential expression of gene following small molecule perturbation
Measurement: gene expression by L1000 assay

Decreased expression (1):
NUDT9
